Gene set: MYC OE MOUSE GSE38304 CREEDSID GENE 1846
Species: Mus musculus
Database: Enrichr library TF Perturbations Followed by Expression
Study: GSE38304
Set type: genes differentially expressed after knockdown, knockout, mutation or overexpression of the named gene
Resource: http://www.ncbi.nlm.nih.gov/geo/

Up-regulated or higher (295):
Abce1, Aggf1, Ahcy, Aimp2, Ak2, Aldoa, Amd1, Apex1, Apoo, Aprt, Asns, Atic, Atp5f1b, Atp5mc1, Atp5mk, B4galt1, Bcap29, Bcat1, Bend3, C1qbp, Cacybp, Calr, Ccnd2, Cct2, Cct3,
Cct5, Cct6a, Cct7, Cct8, Cdk8, Chchd10, Chchd2, Chchd4, Cinp, Cnbp, Cpsf4, Cse1l, Ctps1, Dad1, Dancr, Dcaf13, Dctpp1, Ddt, Ddx21, Ddx39a, Dhcr7, Dkc1, Dnajc15, Eef1d, Eef1g,
Efhd2, Eif1, Eif3b, Eif3d, Eif3g, Eif3i, Eif4a1, Eif5a, Emg1, Erh, Exosc7, Fabp5, Fam98a, Fastkd2, Fbl, Fkbp3, Fscn1, Fubp3, G3bp1, Gapdh, Gar1, Gars1, Gas5, Gcsh, Gemin6,
Cycs, Gnaz, Gnl3, Grpel1, Grwd1, Gstp1, Gstt2, Hacd3, Hadh, Hars1, Hat1, Hax1, Hdgf, Heatr3, Hint1, Hk2, Hnrnpab, Hsp90aa1, Hsp90ab1, Hsp90b1, Hspa5, Hspa8, Hspa9, Hspd1, Hspe1,
Hsph1, Icam1, Idi1, Ifi30, Ifrd1, Ighg1, Impdh2, Irf4, Kars1, Kdm2b, Larp1, Larp4, Ldha, Llph, Ly75, Lyar, Lyrm4, Magoh, Mak16, Manf, Mars1, Mdh2, Med11, Mif, Mmachc,
Mogs, Morf4l2, Mreg, Mrpl11, Mrpl12, Mrpl13, Mrpl16, Mrpl20, Mrpl22, Mrpl44, Mrps18b, Mrps28, Mrto4, Mthfd1, Mthfd2, Mtm1, Mtrr, Mybbp1a, Naa50, Naf1, Nap1l4, Nars1, Ndufa5, Ndufaf4, Ndufb6,
Ndufs3, Nfkbia, Nfkbie, Nhp2, Nip7, Nme1, Nme2, Noa1, Noc4l, Nolc1, Nop10, Nop56, Nop58, Npm1, Nucleolin, Nudc, Nudt3, Nup85, Odc1, P4hb, Pa2g4, Pacsin2, Paics, Pam16, Park7,
Parl, Pbdc1, Pcbp1, Pdcd5, Pebp1, Pfas, Pgam1, Phb1, Phb2, Phgdh, Phpt1, Pim3, Pkm, Plac8, Rpa2, Polr1c, Polr2l, Ppa1, Ppat, Ppid, Ppif, Ppm1g, Ppp1r14b, Prdx2, Prelid3b,
Prmt1, Prmt5, Prpf19, Prps1, Psat1, Psma5, Psma7, Psmb3, Psmb4, Psmb5, Psmb6, Psmd12, Psmd6, Psme1, Psme2, Psmg1, Ptges3, Pus7l, Qdpr, Rabggtb, Ranbp1, Rars1, Rcc1, Rcl1, Rexo2,
Rmdn3, Romo1, Rpl13, Rpl14, Rpl19, Rpl35, Rpl36, Rpl41, Rpl8, Rps2, Rps27l, Rps8, Rrn3, Rrs1, Rsl1d1, Rsl24d1, Ruvbl1, SAA3P, Sdhd, Sephs2, Set, Skp1, Slc16a1, Slc25a5, Slc7a5,
Slirp, Slpi, Smim1, Snhg1, Snhg12, Snhg3, Snhg4, Snhg6, Snhg8, Snord47, Snrpa1, Snrpb, Snrpd1, Snrpd2, Snrpd3, Snrpf, Snu13, Srm, Strap, Syncrip, Syngr2, Tcp1, Tdg, Tfdp1, Timm10,
Timm13, Timm17a, Timm23, Tomm20, Tomm5, Tpi1, Trim28, Tsr1, Tuba4a, Tyms, U2af1, Uchl3, Ung, Uqcc5, Utp4, Vdac2, Wdr3, Wdr43, Ybx3, Znhit6

Down-regulated or lower (226):
Arhgdib, Lpin2, Fam168b, Gcsam, Xkrx, Bptf, Tlr1, Otud1, Zbtb18, Pold4, Esco1, Pdcd4, Rgs2, Macf1, Sypl1, Trim56, Helz2, Med13l, St8sia4, Ostm1, Rfx7, Hnrnpa2b1, Arpc3, Sf3b1, Srgn,
Ccnl1, Mki67, Idh1, Vim, Ccdc71l, Aicda, Samd9l, Pik3cg, Fbxo11, Hmgn1, Map3k5, Cr2, Ptbp3, Polh, Hpse, GIMAP3P, Trappc8, Trim59, Tmem64, Ms4a1, Padi2, Slbp, Kmt2a, Cd79b, Cytip,
Fas, Gsn, Lpp, Irf2, Gga2, Cdc25b, Ifi209, Msn, Nlrc5, Ets1, Clk1, Spib, B4galt7, Cd2, Uap1, Iglc2, Clic1, Ppp4r2, Dek, Tmsb4x, Chsy1, Yeats4, Gripap1, Fli1, Bfsp2,
Jchain, Dynlt3, Rere, Dcaf12, Rassf6, Cd22, Lax1, Tspan13, Actr3, Neil1, Txnip, Actr2, Tasor, Fam76b, Malt1, Cd79a, Pxdc1, Cd81, Laptm4a, Pptc7, Rrm2b, Icosl, Myl4, Cd200, Apobec1,
Ddit4, Bsdc1, Chfr, Bcl6, Cd72, Hipk3, Anxa2, Dstn, Fam107b, Paip2, Ccng2, Hspa2, Lst1, Ssh2, Cnn2, Smc4, Eppk1, Shisa5, Lbr, Selenop, Txndc16, Zfp36l1, Smagp, Malat1, Nemp2,
Ncoa3, Vasp, Prkcb, Slc41a2, Btla, Gcnt1, Lmo2, Retreg1, Tpm4, Manea, Ero1b, Bach2, Brd9, Dnmt1, Fam3c, Fcrla, Cxcr4, Rnase6, Ints6l, Dck, Gmfg, Ptprc, Marchf1, Gimap8, Ube2h,
Serinc3, Tuba1a, Commd8, Ddx17, Rgs13, Adcy7, Cept1, Ddx5, Rfx5, Elf1, Ypel5, Cox7a2l, Coro1a, Map3k1, Klhl24, Cblb, Tmbim6, Pan3, Stmn1, Cep85, Mbd2, Hmces, Tmsb10, Klf6, Ctsh,
Ctso, Hnrnph3, Sh3bgrl3, Cat, Cd53, Cfl1, Slc30a5, Mbd6, Snx2, Egr1, Actb, Pafah1b3, Akap12, Rnf111, Cggbp1, Osbpl8, Polr2g, Sh3bgrl, Ep300, Ythdc1, Cst3, Pkig, Bank1, Sat1, Cd74,
Cnp, Cnst, Btg1, Rasgrp3, Rasa3, Serinc5, Ywhaz, Bmp2k, Ehd4, Prr13, Mcl1, Smchd1, Smim14, Crip1, Lyn, Pou2af1, Slc28a2, Plekha2, Gpbp1, Rnf145, Blnk, Foxp1, Cmpk1, Eaf2, Cd19,
Tmem131
